ADRA2C knockdown 96h A375
Homo sapiens, Enrichr library L1000 Kinase and GPCR Perturbations

Set type: genes differentially expressed after knockdown, knockout, mutation or overexpression of the named gene
Resource: https://clue.io/

Up-regulated or higher (300):
ACKR2, ACVR1B, ADAM18, ADGB, ADORA1, ADRA1D, AFF2, ALAS1, ALPI, ALX3, AMELX, ANKLE2, AP4E1, APC2, ARFGEF2, ARHGEF15, ASMT, ATP8B3, ATXN3L, ATXN7L1, AVPR1A, B3GALT1, BTC, CABP2, CACNA1G,
CACNG5, CCDC33, CCDC40, CCL27, CCT8L2, CDH15, CDH20, CDKL1, CDKN2A-AS1, CDKN2D, CEP162, CEP41, CFAP68, CHIA, CHRNA6, CHRNB3, CHRNB4, CHRNE, CLCNKB, CNGB1, CNR2, COLQ, CREB3L1, CRYGC, CSH1,
CSH2, CSHL1, CSN2, CTAGE1, CTAGE11P, CYP2A7P1, CYP2W1, DCLK2, DDR1-DT, DKFZP434C153, DNAH17, DNAH9, DSG2, DSTYK, EDRF1, EFCAB6, ELK4, ELL, ELOA2, EMILIN2, EMX1, ENTPD7, EPCAM, EPO, ERC1,
EXOG, FAM215A, FAT1, FBXW10B, FCAR, FCGR1A, FLJ11292, FOXD2, FOXE3, FRS2, GABRA4, GCM2, GDNF, GFPT1, GH2, GHR, GHRHR, GIPR, GK2, GLP1R, GNRHR, GPR37L1, GPR50, GPR75, HCRTR1,
HERC6, HIPK3, HIVEP3, HLA-DOA, HNRNPU, HR44, HRH2, HS3ST3B1, HTR7, HUNK, IFNA2, IFNA6, IFT54, IL17A, IL23A, IL4, IMPG1, ITGB1, KCNJ14, KCNK15, KCNQ4, KIF25-AS1, KIR3DS1, KIT, KLHL35,
KRT3, KRT35, KSR1, LATS1, LCOR, LDHAL6B, LIMK1, LINC00652, LINC01565, LINC01711, LOC100130331, LOC100131298, LOC100287387, LOC100287483, LOC100294145, LOC257152, LOC284244, LRRC36, LRRC41, LRRN2, LRTM1, MAG, MAGEB3, MAPK13, MAPKAPK2,
MC5R, MECP2, MED25, MEP1B, MGC4859, MINAR1, MKRN7P, MLN, MOCS3, MROH9, MSH4, MTOR, MTUS2, MYF5, MYH13, MYL9, MYO7B, MYT1, NCLN, NFATC4, NGB, NHERF2, NOP14-AS1, NOS2, NPHP1,
NPHS1, NTN3, NUDT7, OCLM, ODAD2, OPRD1, OPRK1, OR2B2, OR2F2, OR52A1, OSGIN2, OTUD7B, P2RX3, PACC1, PARD6B, PBOV1, PBRM1, PCDH11X, PDE12, PDX1, PDZD7, PEX16, PHAF1, PLA2G2F, PLA2R1,
PLCB3, PMS2P4, PPIAL4A, PRKD1, PRO2964, PTH, PTPRJ, PVT1, PYGO1, R3HCC1L, RAB21, RAB2A, RAB40A, RAB9BP1, RABEP2, RAP1GAP, RAPSN, RB1, RCVRN, RNF17, RNMT, ROM1, RPL7, RS1, S1PR5,
SCIN, SCN7A, SCT, SCTR, SEC24D, SENP5, SH3BP5, SLC12A3, SLC15A1, SLC16A8, SLC25A14, SLC25A42, SLC39A9, SLC4A10, SLC5A4, SMG7-AS1, SMIM2, SNX13, SP1, SP3P, SPAG11A, SPAG8, SPAM1, SPATA31C2, SPATA31F2P,
SPSB1, SPTLC3, SQSTM1, SSTR1, SYT12, TAAR2, TAS2R16, TAS2R3, TAS2R7, TAS2R8, TAS2R9, TBX10, TBXA2R, TEDAR, TEX12, TEX13A, THPO, TMEM143, TMEM212, TNFRSF4, TNP2, TP53AIP1, TREH, TRPC3, TSHB,
TSNAXIP1, TUBB7P, UBE2O, UBE3A, USP22, VENTXP1, VIPR2, VPS53, WDR55, WNT1, WNT3, WRNIP1, ZBTB33, ZBTB7A, ZC3H7B, ZC4H2, ZNF157, ZNF221, ZNF335, ZNF384, ZNF460, ZNF778, ZNF79, ZPR1P1, ZZEF1

Down-regulated or lower (300):
SLC25A10 UBC GNPDA1 CACNA1B COL19A1 SIRT5 CZIB AAAS RMND5B GJA9 ST8SIA3 EDA PTCD2 MAN2A2 UNC5C THEM6 NCAPH2 IL21 PLA2G6 ZNF529 SCAND2P TNNI3K ICMT PCCB MAPKAPK5-AS1
GPR31 ZNF287 ZSCAN32 DAG1 TRAPPC3 PMS2P3 CDC23 TRAV8-3 SMIM8 HMGB1 ATRAID ATP6V0B RPL21 KIAA0586 PDCD2 ANKRD49 GEMIN6 UBE3B PHF8 RPS3 RPL7A RPS16 ONECUT1 ZBTB3 PIK3R4
TTK EEF1A1 RPS21 PIGF DHRS12 TPT1 DUS2 MRPL57 EIF4EBP1 ZNF671 PPIE PIGO SIGLEC7 BLMH PCDHGA8 GABRR1 HACL2 SOX2 PRUNE1 DVL2 HGFAC TEX261 DOCK6 RPLP0 TSPAN6
DMC1 IL11RA POU6F1 LCMT2 P2RY1 ZNF208 HOXD9 GTF2E2 KIF2C ACOT9 NDST1 RPA2 ANKRA2 ADD2 TRIM66 RPL27 IARS2 PARP16 NEUROD4 RPS24 CCHCR1 RPL13A KXD1 HDAC6 CDK1
TRD DTX2P1-UPK3BP1-PMS2P11 LOC282997 MCM3AP-AS1 NUP88 RPS29 NCKIPSD SMYD5 BLVRA EXTL3 PMS2P2 ATP5F1C PCNA PMS2P1 BUB1 DDO PMS2P5 TEFM CCIN PSRC1 METTL8 RPS15A GTSE1 CARF NUDT18
PPIA ZKSCAN3 GTPBP8 GEMIN2 BIRC5 DPH2 TROAP GNL3L DCLRE1A TRADD GALE PYCR3 BCKDHB DCLRE1B GFRA2 BAG3 FAM182B POLR1D ITGAE DLGAP5 DNPEP NKIRAS2 TADA3 ACBD4 PCDHGB6
HAUS5 TBR1 MRPS33 RPLP1 RPS27 MRPL35 TTC31 TP53TG1 B3GAT3 LOC100507619 KCNA3 HIRIP3 KAT8 RPL24 RPL12 CLN6 REEP5 RRAGA DUS4L ATP5PO C3orf36 SEZ6L NPAT SEC22A SLC2A9
NT5M PEX3 RPL10A NDUFA2 NIF3L1 SGSM2 RNF122 FSTL4 KCNAB3 PIP4K2B PAX7 GIN1 ANXA7 SPR OXLD1 TSKU OSGEPL1 QPCTL RPL5 PYGL SNX6 KNOP1 MRPS16 NUDT13 MRPL40
FASTKD2 HMMR CDC20 VPS28 ETFB CD320 OPRM1 LEPROTL1 ADI1 RPS18 ERCC8 NIPSNAP1 CRYZ SNAPC5 MPL DDX28 RPS10 PTK2 KYAT1 DDB2 SHMT1 RPL30 RPSA RPS13 SLC2A8
TMCO6 SPAG7 WDR12 RRP1B PLD2 EBP CDCA8 COASY SLC29A2 LOC100129648 L3MBTL1 RPL41 RPS19 THAP11 ORC5 ST7L GTF2A2 ZNF250 RPS6 OR3A2 RPL32 NCAPH PRIM1 ZMYM3 SPRYD7
POP4 DELE1 FAM149B1 POLR2D TIMELESS OR7A10 LAP3 TAFAZZIN NUP93 CDC25B EPHA3 C1orf159 PIN1 QTGAL RPL9 RPS3A METTL5 RPL17 ECH1 RPS12 GNAO1 RPS5 ZMYM1 C14ORF56 PSME1
THOC5 HTR7P1 RPL23A GABRG3 NDUFB3 DPH5 SNTB2 PRKAB1 RPS15 TRPM8 PLCB2 PCBD1 RPS4X RGS12 PRCP BTD S100A6 LOC81691 KATNA1 NDC80 DMAC2L HSD17B3 SREBF2 RUVBL1 IFT25
